Gene set: bufalin
Species: Homo sapiens
Database: Harmonizome dataset LINCS L1000 CMAP Chemical Perturbation Consensus Signatures
Description: A 14beta-hydroxy steroid that is bufan-20,22-dienolide having hydroxy substituents at the 5beta- and 14beta-positions. It has been isolated from the skin of the toad Bufo bufo. (Chemical Entities of Biological Interest Ontology, CHEBI_517248)
Set type: small molecule perturbation
Association: gene-small molecule associations by differential expression of gene following small molecule perturbation
Measurement: gene expression by L1000 assay

Increased expression (14):
EGR1, GADD45B, TIPARP, FOS, PTBP2, ZMYM5, TSC22D2, WDR33, AFF4, NUP58, ARID4B, NFKBIB, SKIL, RELB

Decreased expression (5):
- HSPA8 (heat shock protein family A (Hsp70) member 8)
- CCT4 (chaperonin containing TCP1 subunit 4)
- SMARCAL1 (SNF2 related chromatin remodeling annealing helicase 1)
- LDAH (lipid droplet associated hydrolase)
- CBR3 (carbonyl reductase 3)
